# GSE160373_6_v_4_pparg_mouse

Organism: Mus musculus (genes given as human orthologs)
Source: Harmonizome dataset RummaGEO Gene Perturbation Signatures
Set type: gene perturbation
Association: gene-gene perturbation associations by differential expression of genes across RNA-seq samples from NCBI GEO
Measurement: gene expression by RNA-seq

gavaged dehpï¼x88625 mg/kg bwï¼x89 28 days [wt strain c57bl/6 liver sex male wild type agent bw) vs gavaged 0.5% cmc 90 days [ko strain c57bl/6 liver sex male macrophage specific pparg knockout agent 0.5percent (RummaGEO, )

Increased expression (673):
ABCA2, ABCB10, ABCC6, ABCF2, ABHD13, ABLIM3, ACADSB, ACIN1, ACOX3, ACP5, ACSL6, ACVR2B, ADAMTSL2, ADAR, ADARB1, ADGRF1, ADGRV1, ADH7, ADPRH, AGRN, AHSG, AK4, AKIRIN1, ALAS2, ALCAM,
ALDH16A1, ALKBH2, ALKBH5, ANGPTL2, ANGPTL6, ANKH, ANKRD13C, ANKS1A, ANXA11, APBB3, APEH, APEX2, APOA1, APOA4, APOA5, APOB, APOC3, APOH, ARGLU1, ARHGAP26, ARHGAP42, ARID3B, ARIH2, ARL1, ARL6IP1,
ASL, ASPDH, ATG14, ATG16L2, ATG4A, ATG9A, ATP11A, ATP11C, ATP1A1, ATP6V0C, ATRNL1, ATXN3, ATXN7L3, BAAT, BAG5, BCAS3, BCL6, BCL9L, BDH2, BECN1, BHLHE40, BICRAL, BLNK, BNIP2, BZW1,
C10orf88, C14orf132, C16orf89, C17orf75, C1orf115, C1RL, C5, C5orf24, C6, C8A, C8B, C8G, CAB39, CADM4, CADPS2, CAMK1, CAMK2N1, CAND1, CANT1, CAPN8, CARMIL1, CASD1, CATSPERD, CC2D2B, CCDC117,
CCDC167, CCDC85B, CCN2, CCNT1, CCNT2, CCNYL1, CCPG1, CD207, CDADC1, CDC37L1, CDK18, CDKL5, CELA1, CELF1, CES3, CFAP53, CHD7, CHTOP, CIART, CLCN2, CLDN18, CLMN, CNMD, CNTF, COG1,
COL27A1, COL5A3, COQ10B, CPED1, CPNE3, CPS1, CREB1, CREBL2, CREG2, CRIP3, CRNKL1, CRY2, CSK, CSPG5, CSRNP1, CTCF, CTNNB1, CTNS, CTSF, CTSZ, CUL2, CUL5, CXXC1, CYP21A2, CYP27A1,
CYP2U1, CYP4V2, CYP7B1, DBP, DCAF8, DDA1, DDX19B, DDX23, DDX31, DDX42, DDX46, DEPTOR, DESI1, DGAT2, DGCR2, DHRS1, DICER1, DKK4, DLGAP1, DNAJC18, DNAJC5, DNASE2B, DNM2, DOP1A, DPF2,
DPY19L1, DPY19L3, DPYD, ECE1, EDC4, EDN1, EEF2K, EFCAB14, EFHD2, EGFR, EIF4EBP3, ELF2, ELL, ELL2, ELOVL3, EMSY, ENHO, ENPEP, EPB41L4B, EPHA1, EPRS1, ERAP1, ERGIC1, ERRFI1, ESPN,
ESRRA, EXPH5, EXTL3, F12, F13B, F2R, FAABTP, FADS6, FAM168A, FAM180A, FAM3C, FAM76A, FAM81A, FBXO32, FBXO34, FBXO9, FETUB, FGFR1, FGFR3, FKBP11, FMN2, FN1, FNDC4, FOXO4, FOXP4,
FTCD, FUZ, GALM, GALNT4, GANAB, GASK1A, GBF1, GC, GCC2, GCK, GCN1, GCNT4, GEMIN4, GFRA1, GGH, GHRL, GJC3, GLYCTK, GNA14, GNMT, GOLGA3, GOLGA5, GOLPH3, GORASP1, GPC4,
GPLD1, GPR107, GPR155, GRM8, GRTP1, GSDMD, GSN, GSS, GTF2IRD2, GTPBP1, GYS2, H3-3A, HAO1, HBP1, HCN4, HCRTR2, HDLBP, HECA, HELB, HERPUD1, HGSNAT, HHIPL1, HIF1AN, HIRA, HIVEP1,
HLF, HMGB1, HNF4A, HNMT, HNRNPR, HNRNPUL2, HOPX, HPS3, HS6ST1, HSPB7, ICAM4, IFI27L2, IGF1, IGFALS, IGFBP4, IL12RB1, IL15RA, IL17RA, IL1RAP, IL6R, ILK, INPP4A, INTS15, IP6K1, IPO13,
IQGAP2, IRF2, IRF2BP1, IRF2BPL, IRX1, ITCH, ITIH1, ITIH5, KALRN, KAT14, KAZALD1, KCNAB2, KCP, KHK, KLF10, KLF13, KLHL1, KLHL2, KLHL27, KPNA6, KRIT1, KRR1, LAG3, LAMA3, LANCL1,
LAPTM4A, LGR4, LIFR, LIN52, LIPC, LMOD2, LNX1, LPIN1, LRIG1, LRIG3, LRRC3, LRRC45, LRRK1, LUC7L2, LYN, LYST, MACIR, MAD1L1, MAFB, MAML1, MAN2A1, MAP2K6, MAP3K5, MAPK14, MARVELD1,
MASP1, MAT2A, MB21D2, MBNL1, MCM10, MCOLN1, MEGF8, MEP1B, MEPCE, METTL13, MEX3D, MFAP3, MFHAS1, MGAT2, MIA2, MINDY3, MIS12, MLLT6, MMP15, MOB4, MOCS1, MORN1, MOXD1, MSL2, MTA2,
MTF1, MTMR10, MTMR6, MTSS1, MXI1, MYH10, MYLK, MYO1B, MYO6, MYRF, NAA50, NAA60, NAALAD2, NALF2, NARF, NASP, NBR1, NCAM2, NCDN, NDFIP1, NDST2, NEB, NECAB1, NFATC2IP, NFIX,
NFYC, NKAP, NKRF, NMD3, NOX4, NPR2, NR1H4, NRBP2, NRTN, NSD3, NTN3, NUAK2, NUCKS1, NUDT7, NUP50, OLFML1, OMD, OSBPL1A, OSTM1, P2RY2, PAH, PARD3B, PARVA, PCGF2, PCGF5,
PDCD11, PDILT, PDXDC1, PDZK1, PELI2, PER1, PER2, PER3, PEX11B, PFDN2, PGCKA1, PGGT1B, PGLYRP2, PHF7, PHOSPHO2, PIGR, PIGW, PIM1, PIM3, PIPOX, PITX3, PKD1, PKLR, PKNOX1, PLA1A,
PLCB3, PLEKHA5, PLEKHA7, PLXNB1, POLDIP3, POLR3F, POLR3H, PPAT, PPHLN1, PPIG, PPIP5K2, PPP1R14A, PPP1R1B, PPP1R3E, PPP1R9A, PPP2R5E, PPP6R3, PPTC7, PRAF2, PRDX4, PROC, PROK1, PRR14, PRR16, PRR3,
PTMA, PTPN3, PTPRF, PWWP2B, PYGL, RAB13, RAB3GAP1, RAB3IP, RANBP3L, RASSF3, RBBP4, RBBP5, RBL2, RBM10, RBSN, RELA, REV1, RHBDL1, RIPK2, RNASE12, RNASEH2A, RNF146, RNF169, RNF20, ROBO2,
ROCK1, RPL3, RPRD1B, RRP9, RTKN2, RUFY3, RXRA, SALL2, SBF1, SCAF4, SCARA5, SCARB1, SCNN1A, SCP2, SCYL3, SDC2, SDC4, SDR9C7, SEC63, SELENOP, SEMA6B, SEPHS2, SEPTIN4, SERINC1, SERINC3,
SERPINA12, SERPINA9, SERPIND1, SERPINE2, SERPINF1, SERTAD2, SERTAD4, SF3B1, SF3B3, SFMBT1, SH2D4B, SLC10A3, SLC15A5, SLC17A2, SLC17A5, SLC1A2, SLC20A1, SLC25A12, SLC25A32, SLC26A1, SLC2A2, SLC2A5, SLC30A9, SLC35E1, SLC35E3,
SLC37A4, SLC38A12, SLC39A14, SLC41A1, SLCO1B3, SLTM, SMARCA2, SMARCD2, SMIM22, SNIP1, SNTG2, SOCS4, SOX13, SRI, SRSF4, SSTR2, ST7L, STAT6, STYK1, SUSD4, SYT3, SZT2, TACC1, TADA2B, TAOK2,
TBC1D16, TBC1D8B, TBP, TDRD3, TEDC2, TEF, TENT5C, TFEB, TIAL1, TIAM2, TKFC, TMED8, TMEFF2, TMEM115, TMEM185B, TMEM268, TNFSF12, TNRC18, TNS1, TOB2, TOMM40L, TOP1, TOX4, TP53INP2, TPCN1,
TPGS2, TPP1, TPPP, TPST1, TRAPPC11, TRIM11, TRIM3, TRIM41, TRIM8, TRIP4, TRPC4AP, TSHZ1, TSHZ2, TSLIG1, TTBK2, TTC23, TTC39C, TTC6, TUBGCP6, TXLNA, UBA1, UBE2E3, UBE2J1, UBR7, UBTF,
UGP2, UIMC1, ULK1, UPP2, URAD, USP2, USP36, USP42, UTP14A, UTP15, UTP20, UTP25, UVRAG, VAMP2, VGLL4, VHL, VPS37A, WDFY1, WFDC12, WIPI1, WNK4, XBP1, XIAP, YAP1, YIPF4,
YPEL3, YRDC, YTHDC1, YTHDF3, ZBTB14, ZC3H3, ZCCHC24, ZCCHC8, ZDHHC14, ZDHHC6, ZFP91, ZFYVE9, ZHX1, ZHX2, ZNF12, ZNF148, ZNF180, ZNF212, ZNF280D, ZNF436, ZNF689, ZNF787, ZSCAN29

Decreased expression (1037):
A1BG, AAAS, ABAT, ABCB8, ABCC3, ABCC4, ABCD2, ABCD3, ABCG5, ABHD2, ABHD3, ABHD4, ABHD6, ABLIM1, ABTB2, ACAA1, ACAA2, ACACB, ACAD10, ACADL, ACADM, ACADS, ACADVL, ACAT1, ACLY,
ACO2, ACOT13, ACOT6, ACOT7, ACOT8, ACOT9, ACOX1, ACSF2, ACSF3, ACSL3, ACSL5, ACSS2, ACSS3, ACTG1, ACYP2, ADAM11, ADAMTS15, ADCK1, ADH1C, ADPRHL1, ADRA2A, ADRB2, AGA, AGGF1, AGK,
AGMO, AGPAT3, AIFM1, AIG1, AKR1D1, ALAD, ALDH4A1, ALDH5A1, ALDH9A1, ALG5, AMH, AMN, ANAPC5, ANKRD40CL, ANKS6, ANO10, ANXA2, ANXA5, ANXA7, AP1S3, AP3S1, APH1B, APMAP, APOO, APOOL,
APTX, AQP3, AQP7, AQP8, ARHGEF5, ARHGEF9, ARMC10, ARMC9, ARPP19, ASAP2, ASB17, ASCL3, ASRGL1, ATG12, ATP1A4, ATP5F1A, ATP5F1B, ATP5F1C, ATP5F1D, ATP5IF1, ATP5MC1, ATP5MC3, ATP5MJ, ATP5PB, ATP6V0D2,
ATP9A, ATPSCKMT, B3GAT2, BAIAP2L1, BCHE, BCS1L, BKGD, BMAL1, BMERB1, BMP8B, BMPER, BNIP5, BOLA3, BPHL, BRI3BP, BSCL2, BSG, BTG1, C1QBP, C6orf89, C8orf88, CA2, CALN1, CAP2, CAPN10,
CAPNS1, CAPRIN1, CARNS1, CBR1, CCDC120, CCDC28A, CCND3, CCNG1, CCNG2, CD1D, CD24, CD36, CD3E, CD9, CD99L2, CDA, CDC34, CDC45, CDCP1, CDH19, CDIN1, CDKL2, CDKN1A, CDKN1C, CDKN2C,
CELF2, CENPM, CENPT, CEP83, CEPT1, CERKL, CGN, CHCHD10, CHCHD2, CHCHD3, CHCHD6, CHDH, CHI3L1, CHID1, CHKA, CHKB, CHMP2B, CHMP6, CHPT1, CHRAC1, CHRNA2, CHRNA4, CIAO2A, CIDEA, CISD1,
CISD3, CKS2, CLCF1, CLCN6, CLPX, CLYBL, CMBL, CNEP1R1, COASY, COMMD6, COMTD1, COPS6, COPZ2, COQ4, COQ5, COQ6, COQ8A, COQ8B, COQ9, COX10, COX15, COX17, COX19, COX4I1, COX6A1,
COX6B1, COX6B2, COX7A1, COX7C, COX8A, CPN1, CPOX, CPT2, CRAT, CREG1, CRIP2, CRLS1, CROT, CRTAP, CRYZ, CS, CSRP3, CSTB, CTF1, CTNNA2, CTPS2, CTSD, CTSE, CTSO, CTSW,
CUX2, CYB5B, CYC1, CYCS, CYP17A1, CYP20A1, CYP51A1, DBI, DCDC2, DDB2, DDHD1, DDIT4L, DDT, DECR1, DECR2, DEF8, DENND2B, DENND2D, DET1, DGAT1, DGKH, DGLUCY, DHCR24, DHCR7, DHRS7B,
DLAT, DLD, DLST, DMPK, DMRT2, DNAH11, DNAJC15, DNAJC24, DPF3, DRAM2, DRC1, DTD1, DTX4, DTYMK, DUOXA1, DUSP22, EBP, ECH1, ECHDC1, ECI1, ECI2, EEPD1, EGLN2, EHD4, EHHADH,
EIF2AK4, EIF2S3, EIF4B, ELAPOR1, ELOVL1, ELOVL2, ELOVL5, ELOVL7, EMP2, ENC1, ENDOD1, ENTPD5, EPHX2, ERMP1, ESD, ESRRG, ESYT2, ETFB, ETFDH, ETFRF1, FABP1, FABP2, FABP3, FABP4, FADS1,
FADS2, FAM110C, FAM117A, FAM163B, FAM178B, FAM185A, FAM241B, FANCC, FASN, FASTKD2, FCF1, FCGRT, FDFT1, FDPS, FERMT1, FGD1, FITM1, FKBP14, FKBP1A, FLVCR2, FMO1, FMO4, FOXG1, FTH1, FTL,
FTO, FUNDC1, FUT8, G6PC2, GAA, GABRG1, GADD45B, GAL3ST1, GALE, GALK1, GAS2, GATB, GCSH, GET4, GFM1, GGCT, GHITM, GLDC, GLRX, GLRX3, GNGT1, GNPAT, GNPTAB, GOLM1, GOLM2,
GOT2, GPAM, GPAT3, GPR39, GPRASP3, GPRC5B, GPX4, GPX7, GRAMD1B, GRAMD4, GREB1L, GRHPR, GRIA2, GRK3, GRPEL1, GRPEL2, GSTCD, GSTT1, GUF1, GYG1, HACD1, HACD3, HACL1, HADH, HADHA,
HADHB, HAO2, HAUS7, HBS1L, HCN2, HDDC2, HDHD2, HEBP2, HEXA, HHIPL2, HIBCH, HJV, HMBS, HMGCL, HMGCR, HMGCS1, HMGCS2, HMGN1, HPGD, HPRT1, HR, HSD17B11, HSD17B12, HSD17B3, HSD17B4,
HSD17B7, HSDL2, HSPA9, HSPD1, HSPE1, HTATIP2, HUS1, HYCC1, IBA57, IDH1, IDH2, IDH3B, IDH3G, IDI1, IDUA, IGSF11, IL1RN, IMMP2L, IMMT, IMPACT, ING4, INSIG1, INSIG2, INSL6, INSYN1,
IQCB1, IQCK, ITGA6, JAZF1, JOSD1, KBTBD11, KCTD2, KDSR, KEAP1, KGD4, KHDRBS3, KHSRP, KIAA0319, KIAA0930, KIF24, KIF26B, KIFAP3, KLHDC2, KLHL7, KPNB1, KRT18, KRT20, KRT23, KYAT1, LACC1,
LAMB3, LAMTOR1, LAS1L, LCLAT1, LCMT1, LEPR, LEPROTL1, LGALS1, LGALSL, LIN37, LIPA, LLGL2, LMNTD2, LPCAT3, LPL, LRATD2, LRFN3, LRFN4, LRRC14B, LSS, LTB, LY6D, LYPLAL1, LYSMD2, M6PR,
MAB21L3, MAEA, MAOA, MAOB, MAP1LC3A, MAPK13, MAPK9, MAPRE3, MBLAC2, MCCC2, MCM2, MCM6, MCM8, MCRIP2, MCU, MDH2, ME1, MED12L, MEIG1, MELTF, METTL15, MFN2, MFSD12, MGLL, MGST3,
MICOS10, MICU1, MICU2, MINDY2, MIPEP, MKNK2, MLKL, MMAB, MMADHC, MMD, MMUT, MND1, MOB3A, MOCOS, MOCS2, MOGAT1, MOGAT2, MORC4, MOSPD2, MPC1, MPC2, MPDU1, MPP1, MPZL1, MRAP,
MREG, MRPL1, MRPL13, MRPL14, MRPL15, MRPL16, MRPL45, MRPL54, MRPL9, MRPS18A, MRPS27, MRPS28, MRPS30, MRPS35, MS4A12, MSMO1, MSRA, MSRB2, MTCH2, MTHFR, MTMR11, MVD, MVK, MYCBPAP, MYO1D,
MYO7B, MYOM1, NABP1, NAGK, NAPEPLD, NBDY, NCK2, NCKAP5, NDFIP2, NDRG1, NDUFA10, NDUFA12, NDUFA7, NDUFAB1, NDUFB3, NDUFS1, NDUFS2, NDUFS5, NDUFV2, NEIL3, NEK10, NFE2, NFE2L1, NFE2L3, NID2,
NIPA1, NIPAL1, NKIRAS2, NLN, NLRC3, NME6, NMT2, NNT, NOL3, NOP10, NPAS2, NPC1L1, NPC2, NPDC1, NPNT, NQO1, NQO2, NRG1, NSDHL, NT5DC1, NT5E, NTMT1, NTRK1, OSCAR, OSGEP,
OTOP1, OXNAD1, P2RY14, PAFAH2, PALB2, PALM, PANK3, PAPSS2, PAQR9, PCBD1, PCDH18, PCSK5, PCSK9, PCTP, PCYOX1, PDCD5, PDCL3, PDE4D, PDHA1, PDK4, PDZK1IP1, PDZRN3, PEBP1, PEF1, PERP,
PEX11A, PEX13, PEX14, PEX16, PEX19, PEX3, PEX7, PGAM1, PGD, PGK1, PGM1, PGRMC2, PGS1, PHB1, PHB2, PHOSPHO1, PI4K2A, PIERCE1, PIGK, PIGL, PIGP, PIGV, PIK3C2G, PIP4P1, PIR,
PISD, PITPNM1, PITRM1, PKMYT1, PKNOX2, PKP1, PLA2G2E, PLA2G4D, PLA2G4F, PLA2G7, PLAAT3, PLB1, PLBD1, PLD3, PLEKHH1, PLGRKT, PLIN2, PLPP2, PLPP5, PLTP, PMF1, PMM1, PMPCB, PMVK, PNKD,
PNLIPRP1, PNPLA3, PNRC2, POLD2, POLDIP2, POMP, POMT1, PPARG, PPCS, PPM1H, PPP1CA, PPP1R27, PPP1R42, PPP2R1B, PPP2R2D, PPP2R5C, PRAG1, PRDX1, PRDX3, PRELID2, PRIM1, PRKACA, PRKCA, PRLR, PROM1,
PRR36, PRRT2, PRSS16, PRSS8, PRXL2A, PSAP, PSD4, PSMA2, PSMA3, PSMA5, PSMA7, PSMB1, PSMB2, PSMB4, PSMB5, PSMB7, PSMC1, PSMC4, PSMC6, PSMD11, PSMD13, PSMD14, PSMD3, PSMD4, PSMD5,
PSMD8, PSME1, PSTPIP2, PTCD3, PTDSS2, PTGFR, PTGFRN, PTGR1, PTGR2, PTP4A3, PTPA, PXDC1, PXMP4, PYGO1, PYROXD2, QPCT, QTMAN, RAB1B, RAB9A, RAD51B, RAD54B, RADX, RALGPS1, RAP2C, RASSF6,
RBIS, RCAN2, RDH10, RDH11, RDH16, REEP6, RETSAT, RFC2, RFC3, RFK, RHOU, RIMS2, RMDN1, RMI2, RNF10, RNF125, RNF14, RNF144A, RNPEPL1, ROGDI, ROPN1L, RPIA, RPS27A, RPUSD4, RSPH4A,
RTF2, RTN3, RTN4, RUFY4, RUMY1, RXRG, S100A10, S100G, SACK1F, SAE1, SAMM50, SARAF, SC5D, SCCPDH, SCN4B, SCN8A, SCNN1G, SCPEP1, SCTR, SCUBE1, SDCBP2, SDHD, SDK1, SEC14L2, SEC14L5,
SEL1L3, SELENOI, SEMA5B, SEPTIN14, SEPTIN5, SERINC2, SETBP1, SGSM1, SGSM2, SH2D4A, SH3BGRL2, SHMT2, SIAE, SIAH2, SIGIRR, SIGMAR1, SKP1, SLAMF1, SLC16A1, SLC16A11, SLC16A13, SLC16A5, SLC16A7, SLC18A1, SLC18B1,
SLC19A2, SLC1A4, SLC22A15, SLC22A5, SLC24A1, SLC25A10, SLC25A20, SLC25A26, SLC25A3, SLC25A5, SLC27A1, SLC27A2, SLC27A4, SLC35D2, SLC35F2, SLC35F5, SLC39A5, SLC44A1, SLC44A3, SLC48A1, SLC4A4, SLC52A2, SLC67A1, SLC6A16, SLC6A19,
SLC9A6, SMAGP, SMARCB1, SMIM10L2A, SMIM3, SMOX, SNRPA1, SNRPG, SNX14, SNX6, SPC25, SPG7, SPIRE2, SPON2, SQLE, SRD5A3, SREBF2, SRGAP2, SRXN1, ST3GAL6, ST6GAL1, ST7, STAMBPL1, STK16, STK38L,
STK39, STOM, STT3B, STX17, SUB1, SUCLA2, SUCLG1, SUCLG2, SUGCT, SULF2, SUMO3, SUOX, SUPT3H, SUSD1, SWI5, SYBU, SYNPO, SYT11, SYT14, SYTL4, SYTL5, TAC4, TAFA2, TALDO1, TBC1D7,
TCEAL8, TCF24, TCN2, TDP2, TDRP, TECR, TECTB, TEN1, TENM3, TEX54, TFCP2, TFCP2L1, TFPI2, TGFBRAP1, TGM3, THAP12, THNSL2, THOC5, TIMCC, TIMM22, TIMM8A, TIMMDC1, TINAG, TIPE3, TJP2,
TKT, TLCD2, TLCD5, TLN2, TM7SF2, TMA16, TMBIM6, TMCO6, TMED5, TMEM134, TMEM135, TMEM139, TMEM184A, TMEM267, TMEM41B, TMEM59L, TMEM62, TMEM64, TMEM97, TMEM98, TMPO, TMPRSS2, TMPRSS4, TMTC2, TMX2,
TNFRSF10B, TOMM5, TOMM70, TPK1, TPM1, TPM2, TRAF1, TREH, TRIM2, TRIM68, TRIT1, TRMT9B, TRPM4, TSPYL2, TSR2, TTC12, TTC3, TTC39A, TTLL12, TTLL2, TTPA, TUBA8, TUBB2A, TUBB4B, TUBB6,
TUFM, TXN, TXNL1, TXNRD2, TYK2, TYRO3, UAP1L1, UBE2E2, UBE2H, UBE2L6, UBQLN2, UBTD2, UBXN8, UCHL1, UCHL3, UCK1, UCP2, UCP3, UGDH, UNC119, UNC79, UPP1, UQCR10, UQCR11, UQCRB,
UQCRC1, UQCRC2, UQCRFS1, URM1, USP20, USP5, USP50, VAC14, VCP, VDAC1, VEZT, VLDLR, VNN1, VPS26C, VPS36, VTA1, VWA8, WDR1, WDR73, WDR89, XKR9, YBX3, YPEL2, YWHAZ, ZC3HAV1L,
ZFAND5, ZFAND6, ZG16, ZMAT1, ZMYND12, ZNF414, ZNF532, ZNF618, ZPBP, ZSWIM7, ZSWIM9, ZWINT

Study: GSE160373
Link: https://rummageo.com/term-search?q=GSE160373
